Gene set: CPC006 SKM1 6H-chemistry 2804-10.0
Species: Homo sapiens
Database: Enrichr library LINCS L1000 Chem Pert
Set type: genes differentially expressed after treatment with a drug or compound
Resource: https://clue.io/

Up-regulated or higher (179):
AAK1, AASS, ABO, ABR, ADAMTS8, ADH5, AGO2, AKAP13, AKAP8L, AKAP9, ALDOB, ALG8, AMT, AMZ2, ANKRD10, AP2S1, ARHGAP33, ARID4B, ARSD, ASRGL1, ATF1, ATN1, ATP6V1E1, AURKA, AVEN,
BATF, BAX, BSPRY, BTBD7, C11orf24, C11ORF48, C11orf71, C21orf91, C3, C6orf47, CALM3, CCL25, CCNB1, CCND2, CDH3, CDHR1, CEACAM7, CENPC, CEP104, CEP68, CHAC1, CLDN7, CLEC16A, CLIP1, CLPX,
CLU, CNTN1, CNTNAP2, COL11A2, COMMD8, COPZ2, COQ8B, CORO1A, CPSF4, CTBP1, CTRB2, CYP2E1, CYP2R1, DBH, DBI, DDX18, DDX4, DDX54, DICER1, DKFZP434A062, DLEC1, DNMT1, DNTTIP2, DSG2, DTL,
DVL1, EI24, EIF4B, EML3, EN1, ENSA, EP400, ERG, ERLIN1, ESR1, ETV2, FBXL12, FOSL2, GBP2, GJB3, GOLGA2, GYG2, GYS1, HADHA, HFE, HNF4G, HNRNPA3, HNRNPH3, HOMER2, HSP90B1,
HSPH1, ID4, IFI44L, IGF1R, IGHM, IL13RA1, IL27RA, IPO9, ISOC1, ITPR1, JPT2, JUN, KARS1, KATNA1, KIF5C, KRT5, LAMP2, LAP3, LGMN, LOXL1, MAN2B1, MAPK1IP1L, MARS1, MELK, MIA2,
MPC2, NAXD, NCK1, NOP16, NOS3, NPBWR2, NR0B1, NR0B2, NREP, NRP2, NUDT9, ODR4, P4HA2, PHGDH, PIP4K2C, PKP3, PPP6C, PRCP, PTK2B, PTPRJ, PXDC1, RBM48, REEP5, RETREG2, RFC2,
RITA1, RNH1, SFRP1, SH3BP5, SLC19A4P, SMC1A, SMYD3, SNCA, STIMATE, STX1A, SYNGR3, TAF4, TBC1D1, TCP11L1, TJAP1, TLL2, TMEM258, TMEM97, TOMM70, TRIB3, TRIM13, UBE2C, UBE3B, UBQLN2, WASHC4,
ZNF274, ZNF407, ZNF586, ZWINT

Down-regulated or lower (88):
- ABCC1 (ATP binding cassette subfamily C member 1 (ABCC1 blood group))
- ACKR4 (atypical chemokine receptor 4)
- ADAM3A (ADAM metallopeptidase domain 3A (pseudogene))
- ADRB3 (adrenoceptor beta 3)
- ALDOA (aldolase, fructose-bisphosphate A)
- APC2 (APC regulator of Wnt signaling pathway 2)
- ASF1B (anti-silencing function 1B histone chaperone)
- ATOSB (atos homolog B)
- ATP2B2 (ATPase plasma membrane Ca2+ transporting 2)
- ATXN7L1 (ataxin 7 like 1)
- B4GALT1 (beta-1,4-galactosyltransferase 1)
- BCAT1 (branched chain amino acid transaminase 1)
- BICC1 (BicC family RNA binding protein 1)
- BMP3 (bone morphogenetic protein 3)
- BRAP (BRCA1 associated protein)
- CA4 (carbonic anhydrase 4)
- CACNA1A (calcium voltage-gated channel subunit alpha1 A)
- CALU (calumenin)
- CD82 (CD82 molecule)
- CDH2 (cadherin 2)
- CDK5RAP3 (CDK5 regulatory subunit associated protein 3)
- CEBPE (CCAAT enhancer binding protein epsilon)
- CEMP1 (cementum protein 1)
- CENPM (centromere protein M)
- CEP135 (centrosomal protein 135)
- CHMP6 (charged multivesicular body protein 6)
- CLEC1B (C-type lectin domain family 1 member B)
- CLSTN1 (calsyntenin 1)
- CPEB1 (cytoplasmic polyadenylation element binding protein 1)
- CTAG2 (cancer/testis antigen 2)
- CTNNA1 (catenin alpha 1)
- CYP3A43 (cytochrome P450 family 3 subfamily A member 43)
- DACH1 (dachshund family transcription factor 1)
- DAG1 (dystroglycan 1)
- DHRS2 (dehydrogenase/reductase 2)
- DLC1 (DLC1 Rho GTPase activating protein)
- DPP6 (dipeptidyl peptidase like 6)
- EGFR (epidermal growth factor receptor)
- EPB41L1 (erythrocyte membrane protein band 4.1 like 1)
- EPB41L2 (erythrocyte membrane protein band 4.1 like 2)
- ERG28 (ergosterol biosynthesis 28 homolog)
- EYA2 (EYA transcriptional coactivator and phosphatase 2)
- FUT6 (fucosyltransferase 6)
- GABPB1 (GA binding protein transcription factor subunit beta 1)
- GATA3 (GATA binding protein 3)
- GFAP (glial fibrillary acidic protein)
- GGA1 (golgi associated, gamma adaptin ear containing, ARF binding protein 1)
- GH1 (growth hormone 1)
- HAND2 (heart and neural crest derivatives expressed 2)
- HDAC6 (histone deacetylase 6)
- HLA-DRA (major histocompatibility complex, class II, DR alpha)
- HNRNPL (heterogeneous nuclear ribonucleoprotein L)
- HOOK1 (hook microtubule tethering protein 1)
- ICAM3 (intercellular adhesion molecule 3)
- KIF14 (kinesin family member 14)
- KIF5B (kinesin family member 5B)
- LPGAT1 (lysophosphatidylglycerol acyltransferase 1)
- NALF2 (NALCN channel auxiliary factor 2)
- NCK2 (NCK adaptor protein 2)
- NFX1 (nuclear transcription factor, X-box binding 1)
- NQO2 (N-ribosyldihydronicotinamide:quinone dehydrogenase 2)
- NR5A1 (nuclear receptor subfamily 5 group A member 1)
- NR5A2 (nuclear receptor subfamily 5 group A member 2)
- NRF1 (nuclear respiratory factor 1)
- NRP1 (neuropilin 1)
- NRSN2 (neurensin 2)
- PRKACB (protein kinase cAMP-activated catalytic subunit beta)
- PTK2 (protein tyrosine kinase 2)
- QTGAL (queuosine-tRNA galactosyltransferase)
- RAB27A (RAB27A, member RAS oncogene family)
- SESN1 (sestrin 1)
- SHC1 (SHC adaptor protein 1)
- SHTN1 (shootin 1)
- SLC2A6 (solute carrier family 2 member 6)
- SLF2 (SMC5/6 complex localization factor 2)
- SMNDC1 (survival motor neuron domain containing 1)
- TNFRSF4 (TNF receptor superfamily member 4)
- TOR1A (torsin family 1 member A)
- WASHC3 (WASH complex subunit 3)
- ZNF451 (zinc finger protein 451)
- ZNF821 (zinc finger protein 821)
- ZNF83 (zinc finger protein 83)
- ZNF862 (zinc finger protein 862)
- ZSCAN12 (zinc finger and SCAN domain containing 12)
- ZSCAN18 (zinc finger and SCAN domain containing 18)
- ZSCAN2 (zinc finger and SCAN domain containing 2)
- ZYX (zyxin)
- ZZEF1 (zinc finger ZZ-type and EF-hand domain containing 1)
